Organism: Mus musculus
Source: Enrichr library RNAseq Automatic GEO Signatures Mouse
Set type: genes differentially expressed between conditions of a GEO RNA-seq study

Up-regulated or higher (250):
3425401B19Rik, AC149090.1, Ace2, Actb, Actg1, Adam22, Adam8, Adora2b, Ahdc1, Akap8, Alcam, Aldh6a1, Arhgap5, Atp2b4, Bambi, Bckdhb, Bmp3, Bnip5, Brca2, Btbd3, Btg1, Btg2, C3ar1, Ca8, Camkk2,
Ccdc162, Ccnl2, Ccnt1, Ccnt2, Cd24a, Cd44, Clec7a, Clu, Col18a1, Col20a1, Csf1r, Ctsb, Ctss, Cxxc4, Dbpht2, Dcaf5, Dcdc2a, Defb1, Depp1, Dlx6, Dnajb1, Dnhd1, Dpp6, Dscam, Dusp16,
Edem2, Ehf, Eif4e2, Enpp2, Ep300, Ephb2, Ercc4, Errfi1, Etl4, Fabp5, Fancc, Fat1, Fgl2, Fhip1b, Flna, Fos, Frzb, Gabrb3, Galr1, Gatm, Gc, Gcg, Ghsr, Gm21092, Gm37515,
Gm42785, Gm42927, Gm43960, Gm45038, Gm6483, Gpc4, Gpnmb, Gpr146, Gprin3, Gpx3, Gria2, Grk1, Hacd3, Ppox, Hexd, Hnrnpl, Hnrnpr, Hs6st1, Hspa5, Hspg2, Ing4, Inha, Irs2, Itga6, Itpr1,
Jun, Kcnh6, Kcnj2, Kctd12, Kctd12b, Klhl24, Kmt2a, Laptm5, Lcorl, Lgals3bp, Limk2, Lipa, Litaf, Lpgat1, Lrp1, Lyz2, Lzts3, Man2a1, Man2a2, Me3, Mgat5, Mmp12, Mpeg1, Mpp2, Mprip,
Mrip-ps, Msn, Msr1, Nckap1l, Nebl, Nfkbiz, Niban2, Nipal1, Noct, Nopchap1, Nr4a1, Nrp2, Nt5c2, Otud7b, P2rx4, Pam, Pamr1, Pappa2, Paxbp1, Pcdhga1, Pcdhga2, Pcdhga3, Pcdhga8, Pcmtd2, Pcsk1,
Pde12, Pde3a, Pdia4, Peak1, Per1, Pex5l, Pgk1-rs7, Phaf1, Pias4, Pigr, Pisd, Pitpnc1, Plcl2, Plk2, Rbp4, Pomgnt2, Pou2f1, Ppm1k, Ppp2r3a, Ppp4r4, Ppy, Prss23, Ptprz1, Ralgapa2, Rbm4b,
Rfx6, Rgs20, Rgs4, Rhob, Rhou, Rimbp2, Rnase4, Rnf217, Rpl5, Rprd2, Rrm1, Sacs, Samd9l, Cd36, Scn3a, Sema4g, Sema6d, Serpina10, Sestd1, Setdb1, Sgip1, Sgk1, Spp1, Sh3bp4, Sh3yl1,
Sinhcaf, Slc38a6, Slc4a3, Slc7a2, Socs2, Socs3, Son, Sorcs2, Spaca6, Sparc, Sptb, Srgap2, Sst, St6galnac5, Stab1, Stk11, Stk32a, Ston2, Svil, Syne2, Tacc2, Tanc1, Tbc1d23, Tcaf1, Tent5a,
Tgfbi, Tgoln1, Thbs1, Tle1, Tln2, Tmc4, Tmcc3, Tmem167, Tmem72, Tnr, Tnrc6a, Tor1aip2, Tox, Trf, Txnip, Wdr49, Wdr6, Zbtb20, Zeb2, Zer1, Zfp281, Zfp292, Zfp451, Zfp697, Znrf1

Down-regulated or lower (250):
Aars1, Abcc8, Abhd2, Acly, Adam9, Adgrv1, Adh1, Agap1, Akt1, Akt2, Aldh1l2, Aldoa, Ank2, Anxa5, Ap2m1, Ap3d1, Arfgef2, Arl8b, Atf4, Atf5, Atp2a2, Atp2a3, Atp5f1a, Bace2, Bcr,
Bltp1, Cabp7, Camk2n1, Canx, Carmil3, Ccnd2, Cct7, Cd164, Cd63, Cdk2ap1, Chga, Chka, Chst11, Cltc, Cmip, Cntnap2, Copb2, Coro2b, Cpe, Cyb5r3, Cyfip2, Dctn2, Dennd4c, Disp2, Dmpk,
Dsp, Ece1, Edem1, Eef1a1, Eef2, Eeig1, Eif3c, Eif4g2, Elovl5, Eno2, Enpp5, Epb41l3, Eprs1, Eps8, Erdr1x, Ero1a, Ero1b, Esrp1, Fam135a, Fam151a, Fam174b, Fbxl16, Ffar1, Flnb, Ftl1,
Ftl1-ps1, G6pc2, Gabarap, Gabbr2, Gad1, Gars1, Gbf1, Gdi2, Gfpt1, Ghitm, Glul, Gm15500, Gm5526, Gm6136, Gm6863, Gm7336, Gm8797, Gnai2, Gnai3, Gnb1, Gng12, Gng4, Gns, Golga4, Gpr158,
Grin1, Grsf1, H1f2, Hdac2, Hdlbp, Hip1r, Hsp90aa1, Hsp90ab1, Hspa12a, Hspa8, Hspa9, Hyou1, Iapp, Idh3a, Ids, Igf1r, Il1r1, Ina, Ins1, Ins2, Itpkb, Jak1, Kalrn, Kif1a, Mafa,
Krt7, Ky, Lamp1, Lonp1, Loxl2, Maged1, Map1b, Mbd2, Mrfap1, Msln, mt-Atp8, mt-Co1, mt-Cytb, mt-Nd1, mt-Nd2, mt-Nd4, mt-Nd5, Mt1, Mtrnr2l7, Muc4, Nabp1, Nckap1, Nomo1, Ntrk2, Nupr1,
P4hb, Pacc1, Papss2, Pard3b, Pclo, Pcsk2, Pcx, Pdpk1, Pgk1, Phactr1, Plk3, Polr2a, Ppp1r1a, Prkca, Prpf8, Prrc2b, Prss53, Ptma, Ptprf, Ptprn, Ptprn2, Rab27a, Rab7, Rangap1, Rap1gap2,
Reep6, Rere, Rnf115, Rnf20, Robo1, Rpl13a, Rpl14-ps1, Rpl26, Rpl3, Rpl4, Rpl7, Rpl7a, Rpl9, Rplp1, Rps15, Rps2, Rps23, Rps6-ps4, Rps7, Rps8, Rsrp1, Samd1, Sars1, Scd2, Scgn,
Sdk2, Sec31a, Selenot, Serp1, Sf3b6, Sh3pxd2a, Shc1, Skap1, Slc2a2, Slc4a7, Slc7a5, Smarca4, Smim10l1, Spc25, Sphkap, Sptan1, Sqstm1, Ssrp1, Syp, Syt7, Sytl4, Tbc1d1, Tceal9, Tle3, Tle5,
Tmem215, Tmem65, Tmt1a, Tpt1-ps3, Trib3, Trio, Ttc28, Ubb, Ubb-ps, Ubr4, Ubxn4, Ucn3, Uqcc2, Uso1, Utrn, Vegfa, Vldlr, Vps13c, Washc5, Wsb2, Xpot, Ywhaq, Zc3h3, Zdhhc2, Zfp106

Gene list: N6-Methyladenosine M6A Endoc-Bh1 Mettl14 GSE132306 1
Study: GSE132306
